# BRD-K57282030_JW-7-24-1_HS578T_24_h_3.33_um

Organism: Homo sapiens
Source: Harmonizome dataset LINCS L1000 CMAP Signatures of Differentially Expressed Genes for Small Molecules
Set type: small molecule perturbation
Association: gene-small molecule associations by differential expression of gene following small molecule perturbation
Measurement: gene expression by L1000 assay

Increased expression (79):
1060P11.3 AHNAK2 AIM2 ANKRD36B ASPN CAMLG CDK19 CHI3L1 CLEC11A COL10A1 COL11A1 COMP DLK1 DNAJB2 ETV1 F13A1 FADS2 FAP FOSB FOXD1 FXYD2 GLUL GPC3 GRB14 GSAP
HMGA2 HP HS2ST1 IDS IGBP1 IGFBP1 IKBKB INSIG1 IRS2 ITGBL1 JAG1 KCNN4 KLF6 KLHL21 KLHL24 LDLR LETMD1 LPIN1 LSS ME3 MSMO1 MYO6 NINL NPC1 NT5E
PCDH9 PEG3 RAB31 RAMP1 RGS17 RRAGC SC5D SERPINF1 SH3BGRL SLC1A1 SNHG32 SPON2 SPRY4 STX1A SULF1 TCF25 TFPI THBS2 TMEM135 TPP1 TRIB2 TTC3 VCAN VNN1 WASHC4
YPEL5 ZFP36 ZNF277 ZNF292

Decreased expression (90):
ADM, AKR1C3, ASF1B, ASNS, BNIP3, CD24, CDC25A, CDC45, CDC6, CDK2, CDKN1C, CEACAM7, CENPU, CSE1L, CSRP2, CTSC, CTSZ, DDIT4, DTL, EGLN3, EIF4EBP1, EIF5A, EMP2, EPB41L3, FANCI,
FEN1, FOLR1, FOXF1, GALE, GATM, GCLC, GINS1, GINS2, GPM6B, GSTM3, HAT1, HELLS, HILPDA, HK2, ID1, IFI44L, IGKC, JCHAIN, LAPTM4B, LGALS3BP, LMNB1, MATN2, MCM10, MCM2, MCM3,
MCM4, MCM5, MCM6, MLLT11, MT1E, MT1F, MT1M, MTHFD2, MYBL2, MYCBP, OLFM1, PCLAF, PCNA, PEX11A, PHGDH, PLAC8, PLOD2, PRIM1, PRPF4, PSAT1, PTGS1, RAB11FIP1, RFC2, RPA3, SFRP1,
SLC16A3, SLC7A5, SLPI, STXBP6, TIMELESS, TK1, TMEM176A, TMEM176B, TNFSF10, TRIP13, TUBG1, TYMS, WARS1, WNT5A, ZWINT
